Organism: Rattus norvegicus
Source: Enrichr library TG GATES 2020
Set type: genes differentially expressed in rat or human cells and tissues after a compound
Resource: https://toxico.nibiohn.go.jp/english/

Genes (318):
Kif22, Krt10, Melk, Tent5c, Ipo11, Hemgn, Tagln, Rb1, Prc1, Mcm6, Aldh1a1, Rbm38, Cdk14, Abcb1a, Arhgap11a, Igll2, Iqgap3, Apoa4, Myorg, Cdr2, Pabpc1l2a, St6galnac4, Top2a, Gnl3, Nrbp2,
Cpa3, Ccna2, Racgap1, Cyp4f6, Cyp1a1, Kif23, Ripply1, Ect2, Kti12, Wdr43, Gpr146, Enpp2, Tacc3, Lss, Cdkn2c, Aurka, Insig2, Cryl1, Adora1, GM4961, GM13377, Ccng2, Cmtm6, Idi1, Scn1b,
Hbb-b1, Ca3, Slc25a45, Slc22a5, Lox, Fdft1, Bub1, Tusc3, Tcf19, Cdkn3, Agpat3, Nid2, Rfc4, Zeb2, Kif20b, Asns, Tnfrsf11a, ALDR5, Itgb3bp, Vav2, Rbl1, Pklr, Pxdn, Tef, Nox4,
Adgrv1, Acsm2, Slc2a5, Ano7, Vnn1, Usp2, Chmp4c, Stac3, Alas1, Cyp2t1, Cenpk, Knstrn, Phlda3, Slc27a5, Slc50a1, Igsf10, Tubb5, Rsad2, Cyfip2, Pim3, Cdc25b, Anxa2, Abhd2, Lbp, Abcc9,
Cdca3, Crem, Hook3, Alas2, Nim1k, C2cd2, Ybx3, Rragd, Bpgm, Uba7, Slc4a1, Creg1, Tmem9, Fmo5, Kif20a, Mecom, Ccnb2, Bche, Sat2, Ube2c, Tmem144, Ltbp4, Ddit4, Enc1, Mki67,
Map4k4, Retreg1, Slc28a2, Plin2, Tnfsf13, Nr1d1, Slc13a4, Polg2, Myh10, LOC102547830, Aspm, LOC102546766, Cdk1, Pter, Tent4a, Cks2, Cyp3a23-3a1, Pttg1, Csrp1, Slc46a1, Abcc3, Insig1, Pcsk9, Lgals1, Extl1,
Pdp2, Tbcc, Ddhd1, Kif18b, Filip1l, Prim1, Scd, Tsc22d1, Slc22a8, Tk1, Msmo1, Slc17a4, Ube2o, Cxadr, Akr1c1, Ablim3, Acss2, Hmmr, Slc6a6, Rhd, Ccdc77, Steap3, Zmiz2, Slc6a9, Ilf3,
Ahsp, Psma7, Slco3a1, Tmt1b, Dlgap5, AMD2, Hspa1a, Aldh1l2, Col14a1, Cenpw, Tsku, Cpap, C2h4orf46, Emp1, Ttk, Sqle, Nr1d2, Pm20d2, Ephx1, Slc22a25, Ugt2b1, Nrep, Ablim1, Spc24, Cyp51,
Cmss1, Gck, Mcpt1, Rell1, E2f2, Ppp2r1b, Slc38a2, Cdkn2d, Col1a2, Sall1, R3hdm2, Mad2l1, Hao2, Cxcl9, Gadd45b, LOC501038, Nampt, Gpatch4, Adora2b, Rbfa, Espl1, Cds2, Esm1, Mybl1, Xiap,
Sox4, Por, Dact2, Tstd3, Adissp, Tubb6, Aurkb, Acat2, Glyatl2, Gtse1, Olr59, Pex19, Kif11, Paqr9, Gas5, Chd1l, Spon2, Nusap1, Inhba, Birc5, Klrg1, Tnfrsf9, Pla1a, RGD1559600, Ppih,
Prlr, Slc16a10, Ankh, Simc1, Abcg2, Rrm1, Smyd4, Kif5c, Ube2t, Nuf2, Cadm1, Zfp36l2, Zdhhc23, Cyp4a8, Shcbp1, Pbk, Pclaf, Jun, Gbp7, Cenpf, Ptprf, Arl6ip1, Nap1l3, Fndc4, Ugt2b34l1,
Gsta3, Hsd17b7, Pla2g12a, App, RT1-CE5, Hmgcr, Wdpcp, Mms22l, Sik2, Bbs2, Loxl2, Hspa4l, Trib3, Dst, Adamts9, Slco1a4, Afp, Paip1, Slc4a4, Plk1, Klf6, Sult2b1, LOC100912602, Ddx20, Smad7,
Trmt61a, Sack1d, Tle3, Cdc20, Dctpp1, Lyz2, Akr1c3, Veph1, Hamp, Alox15, Ccnb1, Lipa, Usp18, Nucb2, Lrat, Pou6f1, Spc25, Bcl3

Gene list: 7d IMI
